Organism: Homo sapiens
Source: Harmonizome dataset Tahoe Therapeutics Tahoe 100M Perturbation Atlas
Set type: drug perturbation
Association: gene-drug perturbation associations by differential expression of gene following drug perturbation
Measurement: gene expression by RNA-seq

Increased expression (100):
- TRIO (trio Rho guanine nucleotide exchange factor)
- HSPA5 (heat shock protein family A (Hsp70) member 5)
- CXCL8 (C-X-C motif chemokine ligand 8)
- EXT1 (exostosin glycosyltransferase 1)
- NAMPT (nicotinamide phosphoribosyltransferase)
- COL6A3 (collagen type VI alpha 3 chain)
- MYH9 (myosin heavy chain 9)
- FNDC3B (fibronectin type III domain containing 3B)
- CADM1 (cell adhesion molecule 1)
- KCNMA1 (potassium calcium-activated channel subfamily M alpha 1)
- ATP13A3 (ATPase 13A3)
- PLOD2 (procollagen-lysine,2-oxoglutarate 5-dioxygenase 2)
- STAT1 (signal transducer and activator of transcription 1)
- NPM1 (nucleophosmin 1)
- MT2A (metallothionein 2A)
- HSP90AB1 (heat shock protein 90 alpha family class B member 1)
- AHNAK (AHNAK nucleoprotein)
- HSP90B1 (heat shock protein 90 beta family member 1)
- FN1 (fibronectin 1)
- ERRFI1 (ERBB receptor feedback inhibitor 1)
- ANKRD11 (ankyrin repeat domain 11)
- SPOCK1 (SPARC (osteonectin), cwcv and kazal like domains proteoglycan 1)
- HIVEP2 (HIVEP zinc finger 2)
- ALCAM (activated leukocyte cell adhesion molecule)
- SPTBN1 (spectrin beta, non-erythrocytic 1)
- FMNL2 (formin like 2)
- PTK2 (protein tyrosine kinase 2)
- PLEC (plectin)
- TMSB4X (thymosin beta 4 X-linked)
- SMAD3 (SMAD family member 3)
- UBR5 (ubiquitin protein ligase E3 component n-recognin 5)
- SLC5A3 (solute carrier family 5 member 3)
- ITGA2 (integrin subunit alpha 2)
- IL6ST (interleukin 6 cytokine family signal transducer)
- JARID2 (jumonji and AT-rich interaction domain containing 2)
- MACF1 (microtubule actin crosslinking factor 1)
- APP (amyloid beta precursor protein)
- CANX (calnexin)
- YWHAZ (tyrosine 3-monooxygenase/tryptophan 5-monooxygenase activation protein zeta)
- ELL2 (elongation factor for RNA polymerase II 2)
- CALR (calreticulin)
- PARP14 (poly(ADP-ribose) polymerase family member 14)
- COL7A1 (collagen type VII alpha 1 chain)
- CDH13 (cadherin 13)
- MTSS1 (MTSS I-BAR domain containing 1)
- SOD2 (superoxide dismutase 2)
- SQSTM1 (sequestosome 1)
- RUNX1 (RUNX family transcription factor 1)
- HSP90AA1 (heat shock protein 90 alpha family class A member 1)
- NAP1L1 (nucleosome assembly protein 1 like 1)
- MRTFA (myocardin related transcription factor A)
- STC1 (stanniocalcin 1)
- RIGI (RNA sensor RIG-I)
- PRELID2 (PRELI domain containing 2)
- RND3 (Rho family GTPase 3)
- TNIP1 (TNFAIP3 interacting protein 1)
- MYO10 (myosin X)
- ASPH (aspartate beta-hydroxylase)
- HIP1 (huntingtin interacting protein 1)
- IER3 (immediate early response 3)
- OGA (O-GlcNAcase)
- BHLHE40 (basic helix-loop-helix family member e40)
- SAMD9 (sterile alpha motif domain containing 9)
- ZFAND3 (zinc finger AN1-type containing 3)
- NAV2 (neuron navigator 2)
- RASA2 (RAS p21 protein activator 2)
- RPS2 (ribosomal protein S2)
- HNRNPA2B1 (heterogeneous nuclear ribonucleoprotein A2/B1)
- DOCK5 (dedicator of cytokinesis 5)
- YEATS2 (YEATS domain containing 2)
- GBE1 (1,4-alpha-glucan branching enzyme 1)
- RBMS3 (RNA binding motif single stranded interacting protein 3)
- ZNF292 (zinc finger protein 292)
- HSPA8 (heat shock protein family A (Hsp70) member 8)
- CTNNA1 (catenin alpha 1)
- KLF7 (KLF transcription factor 7)
- EGFR (epidermal growth factor receptor)
- DCBLD2 (discoidin, CUB and LCCL domain containing 2)
- ZBTB38 (zinc finger and BTB domain containing 38)
- ARRDC3 (arrestin domain containing 3)
- SPAG9 (sperm associated antigen 9)
- NFE2L1 (NFE2 like bZIP transcription factor 1)
- YWHAQ (tyrosine 3-monooxygenase/tryptophan 5-monooxygenase activation protein theta)
- PPP2R2A (protein phosphatase 2 regulatory subunit Balpha)
- BNIP3L (BCL2 interacting protein 3 like)
- HNRNPU (heterogeneous nuclear ribonucleoprotein U)
- NEDD4L (NEDD4 like E3 ubiquitin protein ligase)
- EFNA5 (ephrin A5)
- CAMTA1 (calmodulin binding transcription activator 1)
- FGFR1 (fibroblast growth factor receptor 1)
- PPP3CC (protein phosphatase 3 catalytic subunit gamma)
- SDC4 (syndecan 4)
- BZW1 (basic leucine zipper and W2 domains 1)
- PACSIN2 (protein kinase C and casein kinase substrate in neurons 2)
- LOXL2 (lysyl oxidase like 2)
- FBXO32 (F-box protein 32)
- TNKS (tankyrase)
- SERPINE2 (serpin family E member 2)
- YWHAE (tyrosine 3-monooxygenase/tryptophan 5-monooxygenase activation protein epsilon)
- H1-4 (H1.4 linker histone, cluster member)

Decreased expression (100):
IGFBP3, SPARC, VIM, SERPINE1, NDRG1, GAPDH, COL1A1, COL1A2, LOX, PABPC1, NKAIN3, EGR1, CYB5R3, F3, FTL, TMSB10, GLIS3, PHLDA1, MAP1B, TGFBI, POSTN, PFN1, TAPBP, FBN1, P4HB,
EDIL3, POTEF, RPL35A, SEMA5A, MYADM, HMGA2, SLC38A2, BSG, PKM, MBNL1, ANKRD28, HLA-A, CALD1, HMGA1, ZBTB20, AXL, PALLD, NRP1, PDIA3, ENO2, FOSB, KPNB1, SBF2, TIMP1, TAGLN2,
ITGB3, FTH1, CALM1, MAP1LC3B, WASF2, COL6A1, SH3BGRL3, TIMP2, PPDPF, LAMA5, PLOD1, TFPI, DSTN, PLBD2, SMIM44, CTSD, LOC112694756, MRPS6, TMEM158, SERP1, MYL9, CLIC4, ARF4, DPYD, BBS9,
AGRN, COLGALT1, CSPP1, NREP, PDLIM5, PXDN, VCAN, CST3, EHD2, BLZF1, SCD, TPM1, RFX3, GNL3, LGALS3BP, ITGAV, ECE1, TPM2, ERGIC1, RPS14, PIGT, ADAM9, PAPPA, UFM1, CD44

Gene set: Topotecan (hydrochloride)_HS-578T
Topotecan (hydrochloride) perturbation in HS-578T cell line (Tahoe Therapeutics)
